# Mildronate

Organism: Homo sapiens
Source: Enrichr library Proteomics Drug Atlas 2023
Set type: proteins whose abundance changes after treatment with a compound
Resource: https://www.nature.com/articles/s41587-022-01539-0

Up-regulated or higher (147):
- ABCB1 (ATP binding cassette subfamily B member 1)
- ANP32A (acidic nuclear phosphoprotein 32 family member A)
- AP4M1 (adaptor related protein complex 4 subunit mu 1)
- ARMCX5 (armadillo repeat containing X-linked 5)
- ASF1B (anti-silencing function 1B histone chaperone)
- BHLHA15 (basic helix-loop-helix family member a15)
- BOLA1 (bolA family member 1)
- CBY1 (chibby 1, beta catenin antagonist)
- CCDC127 (coiled-coil domain containing 127)
- CCDC77 (coiled-coil domain containing 77)
- CCDC82 (coiled-coil domain containing 82)
- CDC42EP2 (CDC42 effector protein 2)
- CDC42SE2 (CDC42 small effector 2)
- CDCA3 (cell division cycle associated 3)
- CELSR2 (cadherin EGF LAG seven-pass G-type receptor 2)
- CEP112 (centrosomal protein 112)
- CIRSR (corepressor of RBPJ and splicing regulator)
- CKS1B (CDC28 protein kinase regulatory subunit 1B)
- CLIC6 (CLIC family member 6)
- CLNS1A (chloride nucleotide-sensitive channel 1A)
- COL6A3 (collagen type VI alpha 3 chain)
- COL6A6 (collagen type VI alpha 6 chain)
- CPEB2 (cytoplasmic polyadenylation element binding protein 2)
- CPEB4 (cytoplasmic polyadenylation element binding protein 4)
- CRY1 (cryptochrome circadian regulator 1)
- CUL9 (cullin 9)
- CYP4F22 (cytochrome P450 family 4 subfamily F member 22)
- DGKD (diacylglycerol kinase delta)
- DGKH (diacylglycerol kinase eta)
- DIP2C (DIP2 acetate--CoA ligase C (putative))
- DIPK1A (divergent protein kinase domain 1A)
- DNAJC30 (DnaJ heat shock protein family (Hsp40) member C30)
- DOLPP1 (dolichyldiphosphatase 1)
- DUOX1 (dual oxidase 1)
- EEF1A1 (eukaryotic translation elongation factor 1 alpha 1)
- EME1 (essential meiotic structure-specific endonuclease 1)
- EREG (epiregulin)
- EWSR1 (EWS RNA binding protein 1)
- FBXL17 (F-box and leucine rich repeat protein 17)
- FBXL20 (F-box and leucine rich repeat protein 20)
- FCHSD2 (FCH and double SH3 domains 2)
- FIG4 (FIG4 phosphoinositide 5-phosphatase)
- GCSH (glycine cleavage system protein H)
- GEMIN6 (gem nuclear organelle associated protein 6)
- GNB5 (G protein subunit beta 5)
- GREB1L (GREB1 like retinoic acid receptor coactivator)
- GTSF1 (gametocyte specific factor 1)
- HBA1 (hemoglobin subunit alpha 1)
- HSF2 (heat shock transcription factor 2)
- IFT38 (intraflagellar transport 38)
- KBTBD6 (kelch repeat and BTB domain containing 6)
- KHNYN (KH and NYN domain containing)
- KIAA0753 (KIAA0753)
- KLF13 (KLF transcription factor 13)
- KLK6 (kallikrein related peptidase 6)
- LRP11 (LDL receptor related protein 11)
- LTBP3 (latent transforming growth factor beta binding protein 3)
- LYSMD2 (LysM domain containing 2)
- MAGEA6 (MAGE family member A6)
- MAN2C1 (mannosidase alpha class 2C member 1)
- MAP4K4 (mitogen-activated protein kinase kinase kinase kinase 4)
- MARCHF6 (membrane associated ring-CH-type finger 6)
- MARCHF7 (membrane associated ring-CH-type finger 7)
- MB21D2 (Mab-21 domain containing 2)
- MCM8 (minichromosome maintenance 8 homologous recombination repair factor)
- MCOLN1 (mucolipin TRP cation channel 1)
- METAP1 (methionyl aminopeptidase 1)
- MIER2 (MIER family member 2)
- MOB3A (MOB kinase activator 3A)
- MSRB2 (methionine sulfoxide reductase B2)
- MT1E (metallothionein 1E)
- MTUS2 (microtubule associated scaffold protein 2)
- NHLRC3 (NHL repeat containing 3)
- NLGN2 (neuroligin 2)
- NPM3 (nucleophosmin/nucleoplasmin 3)
- NR4A1 (nuclear receptor subfamily 4 group A member 1)
- OSTM1 (osteoclastogenesis associated transmembrane protein 1)
- OTUB2 (OTU deubiquitinase, ubiquitin aldehyde binding 2)
- PACS2 (phosphofurin acidic cluster sorting protein 2)
- PDE7A (phosphodiesterase 7A)
- PEX7 (peroxisomal biogenesis factor 7)
- PKD2 (polycystin 2, transient receptor potential cation channel)
- PLEKHG4 (pleckstrin homology and RhoGEF domain containing G4)
- PNPLA8 (patatin like domain 8, phospholipase A2)
- POLR1D (RNA polymerase I and III subunit D)
- POLR3K (RNA polymerase III subunit K)
- POTEE (POTE ankyrin domain family member E)
- PPP1R15B (protein phosphatase 1 regulatory subunit 15B)
- PRICKLE3 (prickle planar cell polarity protein 3)
- PRKCH (protein kinase C eta)
- PUS10 (pseudouridine synthase 10)
- PYGO2 (pygopus family PHD finger 2)
- RAD9A (RAD9 checkpoint clamp component A)
- RADX (RPA1 related single stranded DNA binding protein, X-linked)
- RCOR2 (REST corepressor 2)
- RDH10 (retinol dehydrogenase 10)
- RELCH (RAB11 binding and LisH domain, coiled-coil and HEAT repeat containing)
- RHOB (ras homolog family member B)
- RPS27A (ribosomal protein S27a)
- RUNX2 (RUNX family transcription factor 2)
- SASH1 (SAM and SH3 domain containing 1)
- SAXO6 (stabilizer of axonemal microtubules 6)
- SELENOW (selenoprotein W)
- SERF2 (small EDRK-rich factor 2)
- SIVA1 (SIVA1 apoptosis inducing factor)
- SLC38A12 (solute carrier family 38 member 12)
- SLC6A8 (solute carrier family 6 member 8)
- SMYD5 (SMYD family member 5)
- SNTA1 (syntrophin alpha 1)
- SNX10 (sorting nexin 10)
- SOCS2 (suppressor of cytokine signaling 2)
- SP140 (SP140 nuclear body protein)
- SPATA20 (spermatogenesis associated 20)
- SPC24 (SPC24 component of NDC80 kinetochore complex)
- SRRD (SRR1 domain containing)
- SSH2 (slingshot protein phosphatase 2)
- STK17A (serine/threonine kinase 17a)
- SUPT3H (SPT3 homolog, SAGA and STAGA complex component)
- SUPT4H1 (SPT4 homolog, DSIF elongation factor subunit)
- SYDE1 (synapse defective Rho GTPase activating protein 1)
- TAX1BP3 (Tax1 binding protein 3)
- TCEA2 (transcription elongation factor A2)
- TEDC1 (tubulin epsilon and delta complex 1)
- THAP1 (THAP domain containing 1)
- TIMM23 (translocase of inner mitochondrial membrane 23)
- TLE1 (TLE family member 1, transcriptional corepressor)
- TMEM97 (transmembrane protein 97)
- TRAF3 (TNF receptor associated factor 3)
- TRIM13 (tripartite motif containing 13)
- TTC39A (tetratricopeptide repeat domain 39A)
- TTC8 (tetratricopeptide repeat domain 8)
- TUBAL3 (tubulin alpha like 3)
- UBTD2 (ubiquitin domain containing 2)
- UNC13C (unc-13 homolog C)
- UNC80 (unc-80 subunit of NALCN channel complex)
- VIM (vimentin)
- VWA3B (von Willebrand factor A domain containing 3B)
- WDR19 (WD repeat domain 19)
- WNK2 (WNK lysine deficient protein kinase 2)
- XYLB (xylulokinase)
- ZBTB43 (zinc finger and BTB domain containing 43)
- ZFP36L1 (ZFP36 like 1 zinc finger CCCH-type)
- ZNF267 (zinc finger protein 267)
- ZNF324 (zinc finger protein 324)
- ZNF428 (zinc finger protein 428)
- ZNF48 (zinc finger protein 48)
- ZNF777 (zinc finger protein 777)

Down-regulated or lower (146):
ABCA13, ABCD4, ABHD17A, ABHD3, ACY1, ADCK1, ADIRF, ANKRD12, APOB, APOBEC3F, AREL1, ARHGEF37, ARPP19, ATXN7L3B, B4GALT3, BAK1, BICRA, BLOC1S1, BLOC1S2, BRK1, BRMS1L, CA8, CACNA2D2, CAPRIN2, CASP10,
CCDC85B, CD320, CHSY3, CLN8, CNTLN, COQ9, CTBS, CTSL, CUTA, DEGS1, DES, DGAT1, DMWD, ENO1, ENTPD5, F8A1, FABP6, FAM13A, FBXL8, FSIP2, FXR1, GALNS, GALT, GAS6, GPR161,
GRTP1, GUCD1, HEMK2, HERPUD1, HOMEZ, HSD17B7, ITFG2, ITM2C, JADE1, JOSD1, KLHL18, LGALS3, LIPE, LRP10, MAN2B2, MAPK8IP3, MAST1, MED31, MEX3C, MID1IP1, MINDY2, MLH3, MLXIPL, NAGPA, NDFIP1,
NDUFAB1, NRBP2, NTSR1, PARP9, PCGF5, PHF1, PIGH, PIP5K1A, PLA2G15, PLA2G6, PLCD1, PLEKHA2, PLXNA3, PPP1R13B, PPP2CA, PPP3CC, PRKCE, PTPRD, PTPRJ, PVR, RAB27B, RGP1, RNF8, RPE, RTN4R,
S100A6, SBF2, SEC22A, SELENBP1, SELENOT, SETD5, SETD6, SLC12A4, SLC26A6, SLC29A2, SLC39A11, SOD1, SP100, SREBF1, STARD3NL, STBD1, SVBP, TAF11, TAF1B, TAOK3, TBC1D30, TCP11L1, TEN1, TIMCC, TM7SF2,
TM7SF3, TMEM175, TMEM179B, TMEM184B, TMEM51, TMEM59, TNNC2, TRPM7, TSTD1, TSTD2, TYSND1, UBE2G2, UBN1, USF1, USP46, VEZT, VPS37C, ZFP90, ZNF579, ZNF76, ZNF823
